FES knockdown 96h A375
Homo sapiens, Enrichr library L1000 Kinase and GPCR Perturbations

Set type: genes differentially expressed after knockdown, knockout, mutation or overexpression of the named gene
Resource: https://clue.io/

Up-regulated or higher (300):
PRKD2, ZNF550, ACKR2, HOXD9, B4GALNT1, PEX11B, MS4A5, NOVA1, NXPH4, KLHL18, PCDHGC3, NPPA, KLHL25, PSMA5, MTF2, CLCN2, SLCO4A1, OR10H3, ABL2, USP29, PNOC, RIOX1, DDX41, YY2, GVINP1,
LIMS3, NYX, NUDT9, SERGEF, KLF8, OGFR, ARHGEF18, GTF3C5, IRF4, MYO5A, BTRC, FAF2, ITPKB, TMEM143, COX5B, AFF2, SCAPER, EXOC7, OXCT1, OR7C1, IL22, DTNB, APBA3, ZGPAT, SYN3,
SIK2, CNNM1, UTP14C, KIFC3, BCAS2, TRMT1, PXDC1, IL13RA1, TTPAL, RPS2P45, SLC66A2, NRTN, SNX13, GLYR1, LTA, MGAT1, RBM26, PLIN2, LUZP4, FOXB1, KIF5A, VENTXP1, RRP12, UNC45A, ASH1L,
SLC12A4, ZSCAN16, AGRP, MYF5, TRBC2, TACR1, NUDCD3, ZNF135, YIPF6, MAST2, MGAT5, CEP41, KCNG1, CST8, MCFD2, PRICKLE3, ZNF221, ARFGEF2, TK2, ZPR1, KDM5B, SOX4, DDO, ANGEL1, IFNA10,
LARP7, MAX, RPL5, JRKL, LDB1, GFRA2, DLGAP4, DBF4B, PRY, MCF2, GAD2, ADCYAP1R1, NTAN1, RARS1, FRYL, KDM5A, TFR2, PMCH, KIF2A, TIMM17A, CYP2U1, DLGAP2, TICAM1, INSL6, KCNA4,
MTMR7, VPS33A, LOC646934, COX7A2L, PTPRM, PGK2, ST8SIA1, NMT1, TADA3, RBMX2, HAB1, ZC3H7B, CCDC82, GOSR2, APOOL, NOS1, FYN, TBX6, ITGA9, SMPD1, GTF2F1, ZNF224, LOC100287483, HMGXB3, MTX2,
MICAL1, C5AR2, IKZF3, GABRA3, SLC2A4, NDUFAF4, PAK4, IFNA1, E2F3, BCO1, GDF11, ST8SIA5, ADAMTS6, FZD5, ZNF81, HPS6, KLF17P1, CRK, S1PR5, ADRA1A, NOP16, B3GALT1, NOL10, WIPF1, ANP32A-IT1,
TRPC6, CFAP74, TGFBR1, ZPBP, GNG11, TRIM10, RPS18, FBXW11, CCDC87, FCF1, NAA40, NEU2, RNF40, TAAR2, C3orf18, CCDC22, GRM8, WDR25, ZNF208, MYC, SSX7, COPS7B, PPARA, RPS23, SH3GL3,
IFNA6, LTB4R, MRPL9, LOC100506162, ARL4D, HAND2, SLC25A32, OR3A2, FRMPD4, KIF25-AS1, RPS12, BST1, SLC1A4, CYTH4, NCAN, DDX4, ELSPBP1, SLC5A4, DOCK9, SKP2, PQBP1, VPS53, DKFZP434C153, ESRRA, PCMTD2,
ZNF468, COPS2, CLPP, DAPK2, OCLM, RCVRN, CCDC177, RAB35, MEF2D, KCNJ4, DCAF13, TAOK2, SYNGR1, APIP, KCNJ9, FN3K, ZNF695, NRBF2, RTCA, RIMBP2, PMVK, CCNK, ZFYVE9, ENGASE, TTTY2,
GPR87, TIPARP, MKRN3, ACTR2, CHRND, RAPGEF1, MRPL15, PIN4, AMELY, LMAN2, TULP2, OSTF1, NDUFB3, CERK, BLCAP, MYO9B, RPL41, CHRNG, GYG2, IL1A, LARP4B, TAF1C, KLHL35, SUGP1, GRIN2B,
EIF2S2, PHC3, INO80D, EPB41L5, RAD51D, USP25, MYCL, HAUS2, OR2S2, CIAPIN1, STK4, TAX1BP3, MBD2, RPS24, ADAM30, CRHR2, GRM2, TAS2R13, H2AC15, ERICH1, KIF21B, ASCL3, KDM3A, EEF1A1, APC2

Down-regulated or lower (300):
HYDIN, PLEKHO2, FAM234B, OR7E14P, GET3, PIDD1, USP21, RGL1, LOC100507284, MIIP, CDKAL1, ARFGAP2, LILRA2, PROSER1, TMEM214, LILRA6, CROCCP2, PCYT1A, RPS15A, SCGN, PIR, VRK3, EEF2KMT, PHKG2, FAM20B,
TOM1, COL5A3, UCP3, NENF, APLNR, KAT6B, TXNRD3, IL18RAP, EXOSC1, KPNA3, CUTC, MORC1, DLEU1, HDGF, SARDH, RIPOR1, PHEX, COX11, HSD17B7, GAL3ST1, RPLP2, OAS1, MIA2, SH2D1A, DUSP13B,
SOX2, NIN, NDUFC1, STXBP3, ITGA7, SCAND2P, TTPA, RIBC2, ASAP3, H4C2, SDF2L1, SLC35B1, EIF5A2, PBRM1, FBXL8, ITGB5, EIF2AK1, POLDIP2, PPEF2, MOG, ZNF355P, AHCYL2, SNAP25, POLR2C, IKBKG,
TEX12, GRK6, CZIB, HOXA10, ERCC8, AARS1, IFT140, ARHGEF16, STX2, LPAR4, INTS6, ETAA1, APOL5, RABGAP1, ADRA1B, COL18A1, CRCP, H4C6, ZNF614, BTNL8, TNFRSF25, MYOZ3, HDAC4, JHY, GABRR1,
TMEM109, ACOT7, ADGRB2, LGALS14, KANSL3, ZBTB16, DGKE, ELF3, PFKP, PALB2, RPL3L, GJD2, TUBGCP5, VAT1, ST3GAL4, NRP1, KRT12, KCNK13, LIPE, DHX34, OR7E156P, MED18, NFKB1, HS3ST3B1, GPATCH3,
CNGB3, POU3F2, OPN3, ANKRD34C, SLC2A8, HNF4G, THRAP3, ACTMAP, AP3S2, ZNF41, TRADD, ADAM28, SCIN, DALRD3, HNRNPA3P1, PAGR1, ITSN1, OSGIN2, FPR1, ASTE1, MAGT1, SLC46A3, UNKL, GP5, RRP7A,
ACVR1B, IGHD, CYP2C19, NPY2R, TFF3, TSC22D2, TMEM62, TRDMT1, TIMELESS, RAI1, SLC6A13, PDE8A, LOXL1, SLC6A20, HIKESHI, TSPAN3, FBXO4, MUC4, HMGCL, B3GNT2, TOP3B, PCSK6, KRT84, ITGBL1, SNAP91,
HIF1AN, MIER2, AGFG1, VPS13D, GPR85, ZNF16, EXPH5, PAK1, RPAIN, AP4E1, TOP3A, EEF1G, CBR1, LUZP2, SRR, TCP10L3, GGCX, DXO, CEP57, ATG13, H2BC15, TFDP1, REN, NAGA, GNG3,
FAM174C, TNK1, CDIPT, FAM149B1, PKP4, KIF22, RPS5, ZNF335, GRAP2, CD40LG, RFWD3, NFKBIA, LIME1, HADH, DUS2, LIPC, METTL16, CHN1, CAMTA1, KRT35, ZNF688, CYP3A4, TUBGCP4, APOM, STAMBPL1,
CEBPA, H2BC3, PRIM2, CASP2, MROH9, SEPHS1, SLC22A4, MBL1P, ZMYND11, MAPRE3, GNRH1, SETD6, EGF, SLC24A2, CDY1, NHEJ1, DNPEP, NAALAD2, ACADS, RAB9BP1, IFT46, TANK, TMUB2, DNM1, PISD,
SCTR, AP5S1, ARMC6, POLD1, RIF1, TMEM115, TUBA4B, TMEM243, NFE2L2, KCTD2, DDX50, INTS14, CFAP43, TPSD1, IQCB1, TM9SF1, LDLR, TMLHE, ARMC8, GYS1, SLC25A1, EPHB2, SYDE1, AZGP1P1, ERP44,
IARS2, STX10, FBXO2, NBL1, PPP2R5A, ZFY, LOC1720, CPA2, FH, TMEM209, POLDIP3, SRPK1, MAPK14, LRP10, SLC25A4, TAF1A, SLC25A16, UBA7, ADCY3, CLTC, ZZEF1, RUNX2, CCDC144A, XPNPEP3, ZNF484
